Set: MOV10 HEK293F Overexpression GSE50499
Species: Homo sapiens
Database: Enrichr library RNA-Seq Disease Gene and Drug Signatures from GEO
Study: GSE50499
Set type: genes differentially expressed between conditions of a GEO RNA-seq study
Resource: http://www.ncbi.nlm.nih.gov/geo/

Up-regulated or higher (496):
TMSB4X, GLG1, SSR1, SOX4, ASH1L, RBM15, RAF1, GCC2, MTRNR2L8, SEC63, EIF4A2, HLTF, SMC4, OAZ1, TENT2, SQLE, TCEAL8, CYCS, ZMAT3, IVNS1ABP, WEE1, RPL12, CDK1, RAP1B, TMEM59,
WDFY1, FNDC3A, RSRC2, AP000769, BTG3, HDAC2, MLEC, PDIA6, TBC1D15, AC010970, TMED8, ADAMTS1, SLAIN1, DDX39B, CHD6, WDR26, LINC02210, HSPA4L, ELP2, NUFIP2, DYRK2, IRS4, SLC7A11, ZNF146, SLC38A2,
PTP4A1, TOP2A, BASP1, ACADVL, RHOU, RP11-761N21, AHNAK, INSIG1, HLA-B, BTAF1, GPATCH2L, SLIT2, ARL5B, NAP1L1, TFRC, CTNNAL1, ITGA5, PMAIP1, HNRNPDL, PURA, NAMPT, RPL13A, IARS2, CCDC88A, COL4A5,
NHSL2, CTNNB1, TNFRSF10B, PHIP, RPL35A, RPL27, COL2A1, RBPJ, BTG2, ATF7IP, MKRN1, PCDH9, H2AC19, PDIA4, CREB5, UBXN7, ROCK1, H2BC21, NUCB2, SESN2, HERPUD1, FNBP4, ZFC3H1, POU4F1, PGK1,
RAB5A, DNAJB6, CEBPG, IDI1, NR1D1, WAC, FAT1, YOD1, DDIT4, TMX1, FSTL1, TSPYL2, ZNF529, SLFN5, ASNS, PLK2, AEBP2, FEM1B, LAMB1, RPL11, ZNF711, LANCL1, GOLGB1, RPS7, ATRX,
MTRNR2L6, XRN1, RPL24, ZNF397, SNHG32, IQGAP1, VCL, RPL3, ZGRF1, CLTC, PTPRF, RPS17, ZNF266, ZNF8, MKI67, LRP6, UBR4, ALG10B, ZNF121, PPP1R15B, DSG2, RBM33, SCD, FBN2, IFRD1,
NUSAP1, KCTD12, RAD21, RLIM, RPLP2, SUCLG2, RPL8, PYGL, KIF1A, PTMS, CAPN2, RNPC3, WSB1, FYCO1, UBE2E3, ZRANB2, QKI, CRABP2, DTL, AGGF1, EPM2AIP1, KMT2C, CCNB1IP1, SRSF5, NOP56,
SMARCA1, ITGA6, HMGB2, BTG1, FGFR1OP2, RPS24, H1-2, RNF169, ALCAM, SLC4A7, RPL36A, APP, PPM1D, PLOD2, HNRNPH1, LDHA, SLC5A3, CDKN1A, RPL13, FNDC3B, GABARAPL1, CANX, GNG12, RPL32, VCAN,
FN1, RPS3A, MAP1B, SMN2, EIF2S2, BBX, MYSM1, MAGED2, ATF3, PAIP2, RPL21, BNIP3L, SLC16A1, MYC, CREB3L2, UBC, ZNF587, PRPS2, HES4, HSPA1A, MTRNR2L1, HUWE1, HSPA6, H4C14, SLFN11,
TCEAL9, KNTC1, RHOB, PNN, ZNF621, QARS, PNMA2, RPL10A, ZNF654, MRC2, RPL4, TPT1, MTX3, RPS27A, ZC3H11A, PFN2, NACA, GOLGA4, ARF4, ERF, MAT2A, EIF1, TBL1XR1, CDC50A, SERBP1,
N4BP2L2, ARMCX3, STX16, RBM25, MSMO1, CBX5, MBNL1, FKBP10, SYNCRIP, LUC7L3, RPS25, SESN3, LRBA, EIF2S3, BOD1L1, UBN2, SRSF3, ARID4B, CREBZF, PNISR, OTUD4, AMD1, ZNF207, RPL5, LARS1,
KMT2A, NNT, UFL1, RPS8, MAGED1, CARS1, LRRC8D, SON, EIF3H, KTN1, HNRNPC, RPS2, USP9X, HLA-C, NDRG1, OPA1, FUBP1, ZNF254, SPAG9, OGT, LMNB1, RPS6, HMMR, HPRT1, CCND1,
RPS2P5, RIOK3, RNF213, C11orf96, TAF1D, CEP170, GXYLT1, NHLRC2, ZNF264, HNRNPA2B1, NOTCH3, ONECUT2, RP6-24A23, ZKSCAN1, RPL26, MORF4L2, SDCBP, PPP6R3, U2SURP, RCN1, ZNF451, MTRNR2L12, GJC1, XBP1, PURB,
RRBP1, SLC38A1, BRWD1, RPL39, TRIM52, CHD2, PPP1R15A, NMD3, AGRN, SETD5, SRP68, SARS1, PXDN, RGPD5, DCUN1D4, HSP90AA1, KLHL24, RGS16, ZFP36L1, LENG8, KLF9, PHGDH, ID4, B2M, TAF7,
ANKRD50, SRRM2, LAMC1, ACAD11, TUBB2B, RPL36, APLP2, CGGBP1, SOX11, RBM26, ZNF184, COCH, SHMT2, RAC1, CD24, GADD45A, FAM241A, CCNG1, CDCA7, CHD9, TXNIP, DDX3X, HSPA1B, SUB1, CD46,
RPL37, BDP1, STARD4, LAMP2, ATAD1, HSP90B1, JUN, ZNF678, ITGB1, ARL13B, HSPA5, HIF1A, RPS23, TMCO1, LMAN1, PREPL, GFPT1, DNAJB1, XRCC2, TMED5, ALDH7A1, NPM1, RPL31, FLNA, CKS2,
CKAP4, RPL9, SMAD5, SLC3A2, H1-10, ATAD5, RPL17, CDK16, SAT1, FAM8A1, REL, EIF1B, NPTX1, ERO1B, RFC1, ACSL4, FBXW7, EEF1A2, TOB1, CLIC4, ZNF274, GUSB, TARS1, CHD1, WDR41,
ARRDC4, ANKHD1, RPL41, BRD2, ELK4, CCNL1, HMGCS1, TOP2B, UBE2H, RPL7, BHLHE40, RPS12, CKB, PRPF40A, MDK, CCDC14, COPB2, FLNC, ANXA5, TMEM263, OTUD3, TMED7, RPS6KB1, LCORL, TMEM123,
SFXN1, GOLT1B, KLHL15, PPIG, SOCS4, SP1, CLK1, AHCYL1, TSC22D3, SURF4, RPS15A, H1-0, RACK1, SLITRK5, RBBP7, P2RY1, PANK3, SRSF7, RPS18, HSPB1, MOB1A, KLF10, ARRDC3, YPEL5, SERP1,
NID1, PHC3, RPL14, TASOR, NSUN5P1, PLXND1, GLUL, DDX17, PRC1, MIB1, CNN3, BEX4, ZNF585A, PAM, ARIH1, ZBTB10, USP11, KDM6B, IGFBP5, NUP210, PER1

Down-regulated or lower (496):
MYL6, GNA11, GSK3A, SMARCB1, XRCC6, STMN1, PPP5C, MID1, CBX1, RBM3, CERK, MCM2, ATP1A1, ABCF2, ZFR, XPO5, CALM3, RAD50, MCM3, SF3A3, KDELR1, CSDE1, LTAP1, SMG5, HSPA8,
SNRPD2, PSMB2, ICMT, EIF3C, PLS3, SSRP1, PCBP2, DHX15, U2AF2, UHRF1, UBE2L3, GATAD2A, PGAM1, RNF40, HSP90AB1, KAT2A, ARL6IP1, CCT6A, PRMT2IP, API5, UBAP2L, EIF4EBP2, TPI1, PSMD11, MT-ND5,
SF1, SRM, GMFB, ATP6V0A1, SKI, EPB41, EIF5, PUF60, MSN, TTLL12, BIRC5, TBC1D9B, C5orf22, DDX18, UBA1, SMARCE1, NME2, WDR45B, RPL23A, IRAK1, BTBD1, HNRNPL, IDS, CCT5, HNRNPF,
RUVBL1, GTF2I, MBD3, EIF3A, SF3A1, PTMA, AP2M1, TUBA1B, ZC3H7B, NUP50, NOL11, NHP2, RAB5C, ALYREF, NCAPG2, SCAF1, XPO1, VCP, UBA52, KIF18B, TUBB4B, NT5C3B, SELENON, SET, TOMM40,
WDR6, PPP6R1, KPNB1, HACD3, EIF1AX, PRMT5, BAG6, RRM1, ILF2, CDC42, NUP188, SF3B2, DHCR24, TRIM28, ATP6V0E2, RERE, NUCLEOLIN, POLR2A, MYBBP1A, PRPF19, NABP2, H3-3A, SNRNP200, CAP1, SMC1A,
TUBB, ATXN7L3, KHSRP, SPEN, DHX30, HNRNPU, PKN1, NOC2L, ATN1, PHF6, HSPA9, IPO7, RBM42, ACTR2, EGR1, HNRNPM, PPIA, LBR, PARP1, WDR77, DDB1, EIF4G1, PEBP1, PM20D2, MAP4K4,
USP5, NOP2, HNRNPR, ZNF503, ACTG1, SNRPC, ATPAF1, XRCC5, HNRNPA3, PABPC1, BAZ1B, PTBP1, RPL28, SNRNP70, DHX9, EEF1A1, BAP1, EIF5A, ADAR, HNRNPK, RAN, ADD1, MT-ND4, RPSA, MED24,
MDM2, MT-ND4L, NGRN, VDAC1, RADX, AKR1B1, CTSD, MACROH2A1, MCM7, PRDX1, MTHFD1, SRRT, ATP5F1B, HSPA4, SMARCC1, TFDP1, XPO7, ADIPOR1, SAE1, GPI, AP3D1, MTPN, EEF2, CCT7, SMG7,
ZNF703, PPP2CA, PPP2R1A, PRMT1, DHFR, DUS1L, USP22, PSMD1, RDX, NKIRAS2, BRD4, SKP1, KIF1C, LMNB2, ATP13A3, MT-ND1, SF3B1, HNRNPA0, SNRPD3, TIMELESS, SRCAP, HMGN2, ARHGDIA, EI24, AK4,
ZMPSTE24, DDOST, PSMA7, EXOSC10, RAD23B, RCC1, HMGA1, NMT1, TEX261, RPA1, PRKACA, MTND2P28, DPP9, PA2G4, CSE1L, GNPDA1, FSCN1, EEF1G, RAB7A, RHOA, ATAD3B, PSMC1, DDX21, CAPRIN1, CERS6,
EIF3B, ACTB, CPSF7, HNRNPUL1, DNM2, NONO, ZNF664, APEX1, SUPT5H, MT-ND3, PAPOLA, NUDC, BCOR, UBA2, CIZ1, FUS, SGTA, RANBP1, CTTN, MT-ND2, DCAF7, DNAJC5, CLINT1, SF3B4, CLPTM1L,
TMEM106C, CDC20, REPIN1, PFN1, SEPHS1, FTL, PTPN11, RPS9, SEC61A1, POLDIP2, RIMOC1, EIF4G3, SFPQ, POLR2B, PAICS, STAU1, NSD2, YWHAQ, RANGAP1, MTA2, ACTN4, ARF3, KANSL3, SF3B3, CCNL2,
POLR3H, EPN1, KMT5A, ENO1, RPL6, MT-ND6, EMC10, ERH, PARK7, MAZ, STARD7, PGD, TDG, SMC3, PRELID1, DHX34, GOLGA2P7, STIP1, ALDOA, EIF4H, FKBP1A, CELF2, TOP1, PIP4K2B, XPO6,
USF2, EFTUD2, AHCY, FBL, BZW1, WIZ, EIF4B, HNRNPH2, CCNB1, IPO5, CAD, HDLBP, MT-CO3, SLC4A2, HDAC1, FTH1, FOXM1, SPRING1, RAB1B, DPYSL5, EIF4A1, MAPRE1, LARP1, NAA50, SAMD4B,
NCAPH, PKM, HMGB1, DSP, CFL1, CDC25B, SZRD1, CDC37, GANAB, SLC2A1, UBE3C, ACIN1, POLR2E, ATP6V0C, MYH9, NRAS, RBM8A, CHD4, CYB5R3, ILF3, PSMD3, MCM4, SMARCA4, YBX1, SLC1A5,
DDX6, CLN6, SUPT6H, RRP1B, ALKBH5, PBRM1, HDGF, TPM3, CERS2, YWHAB, RCC2, TNPO1, TOMM20, UBFD1, MT-CO1, CCT2, MATR3, NELFCD, ENSA, WDR1, HEATR1, GRWD1, UBTF, ANP32A, GDI2,
ELOA, FAM168B, SNRPB, DNAJC8, PSME3, AKT1S1, ARCN1, TATDN2, RRM2, YBX3, TLE3, PPP2R5D, RPL7L1, YWHAE, ACLY, IGF2BP1, EIF3I, MT-CYB, GAPDH, GNB1, PRRC2B, MRPS7, NME1, PES1, TMBIM6,
MT-ATP6, FHL1, CCAR1, TKT, HNRNPA1, KDM5C, MARCKS, FASN, PRKAR2A, GLYR1, STRN4, PSMD2, ZNF512B, EIF4G2, KCTD20, RPS15, HCFC1, NACC1, CYFIP2, ATP2A2, PRPF8, VIM, RBMX, AP2B1, TCOF1,
SRSF6, NAP1L4, TSPAN3, ENTREP3, CAPZB, UBB, EXOC7, PPIL1, MTATP6P1, LPCAT1, CS, RPS4X, NSMF, TWF1, RNF10, TUBA1C, C1QBP, AMOT, MPRIP, GPATCH4, PHB1, RABL6, APH1A, SUPT16H, MARCKSL1,
PRDX2, CCT3, MAPK1, NSUN2, SRSF9, SLC25A6, TSPAN6, NEFL, DNAJC11, KPNA2, ADI1, UCHL1, AP1B1, ZNF638, H2AZ2, EWSR1, AP2S1, DNAJC7, ODC1, HSPD1, YWHAG
